Organism: Homo sapiens
Source: Harmonizome dataset LINCS L1000 CMAP Chemical Perturbation Consensus Signatures
Set type: small molecule perturbation
Association: gene-small molecule associations by differential expression of gene following small molecule perturbation
Measurement: gene expression by L1000 assay

Increased expression (171):
CIRBP, LZTFL1, CXCL3, RAB31, CXCL2, PARL, SNX2, FPGS, NDRG2, EXOSC9, TRAPPC3, G0S2, H1-10, TOR3A, S100A13, TMEM106C, HFE, CXCL8, ABHD10, TWF2, POLR2H, NELFB, RNF7, TMEM106B, ICA1,
MPG, RNASE1, PPP2R3C, TMT1A, STMN1, BIRC5, CREBL2, SNX6, CBX3, TPD52L2, PPP4C, CLDN5, SNAPC1, ZNF785, KLHDC4, CDK1, ARF5, PPIE, RALGDS, GINS2, ABHD17A, ZNF226, ZMYM1, SURF1, TMCO1,
NDUFA9, IL6, WTAP, MLX, ICOS, PROX1, P4HA1, ANXA7, EN2, CXCL13, RPA3, IRAK4, RUSF1, YIPF2, REX1BD, SPI1, CBX8, FBXL15, AAGAB, CNTN1, PTPRH, TUBA1A, NSL1, CCDC85B, ATRAID,
IFNAR1, FASTK, PPP1R2, UBE2I, CGREF1, NUP54, H2BC11, ASIP, GMFB, NUDT1, CCDC88A, RALY, FKBP14, MMP9, EMC6, EIF2B5, DECR1, TMBIM4, VSIG10, PRKAG1, TM4SF20, PODXL2, MRPL52, TEAD1, CA11,
STAMBP, ETFB, CUL9, ARL6IP4, KRT33A, TRMT2B, MXRA7, SCAND1, H2AC18, CLEC3B, ATPAF2, CARHSP1, GNG10, DUSP21, SLC25A11, CLU, SCARB2, TXNRD3, CXCL5, SPC25, NDFIP1, CXCL1, BMERB1, NCAPG, KLHL7,
XPNPEP3, SDHAF1, CMC2, DSN1, FERMT2, KLHDC3, ATP9A, ATXN7L1, CDKN2C, TRMU, MAGOHB, POU3F2, QSOX1, CRTAM, GRTP1, ARMCX6, AUP1, C1QA, TSPAN4, ERCC1, TIPRL, TSNAX, COX7A1, ELSPBP1, MRS2,
CX3CL1, BUD23, CCNB2, YBX2, CCNA2, LAPTM4A, UGCG, MARCHF1, NFE2L2, GLB1, PCOLCE2, HSD17B11, ARPC1B, ARPC5L, C17orf75, CXCL6, DPY19L1P1, HSD11B1, HEMK1, ZNF362, COXFA4

Decreased expression (214):
IQGAP1, DOCK2, RASGRP3, KCNAB2, ACLY, SLC7A1, TADA2A, USP25, PROSER1, RRP1B, AQR, ATP2A2, SCRN1, FHOD3, LARP1, PALMD, REC8, UBAP2, IARS1, TRIM22, FAM120A, FRY, ECPAS, PARP4, KANK1,
PPT2, MYOF, RPL27A, XPO7, FAF2, RPAP1, TRIP12, CARD8, BICD2, RARS1, PNOC, HLA-DQA1, WNK1, SKAP1, SYNE3, UPF2, TAF4B, CCT2, STK24, HSD17B4, SH3BP4, TJP2, DTX4, ZC3H4, ZC3HAV1,
XPC, SEC31A, RREB1, ST6GAL1, ARFGEF1, ARID3A, SLC15A3, RAPGEF2, ADAR, KRT76, TCEA1, OAS2, AP3B1, HUWE1, ARHGAP32, MYCBP2, TCERG1, XRCC5, ATXN7, SNX27, TBC1D9B, CELSR1, ALAD, SLC35D1, ASAP1,
AHNAK, ADNP, SPTBN5, JCAD, GFRA3, HNRNPAB, CLDN10, CANX, SLC35F2, VWA8, PIP4K2A, HSPA12A, CDK2, EIF6, S100A10, AVEN, CD74, AARS1, DNAJC16, RNF44, USP34, ATP5F1B, SAP30L-AS1, DMD, CCNG1,
GNAS, HABP4, UBR5, OR12D2, FZD4, FBXL7, LOXL1, SPG21, PITRM1, RALB, ANKS1B, HSP90AB1, PRDX6, MAB21L4, NSMAF, KCNA3, CDC42BPA, ZFC3H1, MYH10, ZNF609, METAP2, MCCC2, ANXA5, KIF13B, OSBPL10,
PCNX1, CAPRIN1, TXN, ADAMTSL3, ELP1, RSU1, EIF4B, HIGD2A, DOCK9, ATP10A, XPOT, CPA3, FOCAD, ANKS1A, ASMTL, TRAPPC10, SRPK1, CHD7, ZNF106, TOP1, YAP1, RRAGA, PARVA, TFDP1, CCKBR,
CSNK2A1, SUPT20H, AFF1, ATXN1, EIF4G3, DYSF, PCBP1, ALDH18A1, CUL4A, PSG3, CYP2J2, HLA-DRB1, CREB3L1, EPRS1, FNBP1, HMGB1, AP3B2, PABPC1, POLR3E, MTOR, IFIH1, SLC9A7, MFNG, NPM1, PPP2CA,
RAB3B, SLC17A1, MDN1, AHNAK2, SORBS1, PARD3, ZC3H13, FLT1, SOS1, TCF7L2, SCTR, EHBP1, VCAN, BTF3, RPA4, RPN2, USP6NL, GLUD2, SCD, RASGRP1, LARGE1, ZFAND5, ARHGEF15, PABPC3, HLA-DRA,
MARK4, AP3D1, CASK, TULP4, HSPA4, TARS1, SYN3, ATXN2, CNOT1, MTM1, RUFY1, TJP1, LTA4H, CPAP

Gene set: BRD-K45097650
